# Α-Ketoglutarate Attenuates Colorectal Ii GSE140267 1

Organism: Mus musculus
Source: Enrichr library RNAseq Automatic GEO Signatures Mouse
Set type: genes differentially expressed between conditions of a GEO RNA-seq study

Up-regulated or higher (250):
2200002D01Rik, Aaas, Abcc1, Abcc2, Abcc3, Abcc4, Abhd4, Acot11, Acox1, Acox2, Acsf2, Adam8, Adgre5, Aen, Agpat4, Ahcyl2, Ahnak2, AIM1, Ajuba, Akr1b8, Alas1, Aldh1a1, Aldh1a7, Angptl4, Ank3,
Anln, Ano1, Anxa1, Anxa3, Areg, B3gnt7, Bax, Bcl2l1, Bmp8b, Btc, Calcb, Camk2d, Capg, Capn2, Cbr3, Ccdc141, Ccng1, Ccp110, Cd44, Cd55, Cdc42bpg, Cdr2l, Ces1f, Ces2g, Cilk1,
Ckap2, Clic4, Cnksr1, Ctsd, Cwh43, Cxcl16, Cyp1a1, Cyp27a1, Cyp2b10, Cyp2c29, Cyp2d10, Dcun1d3, Ddias, Dglucy, Dhrs9, Dock6, Dst, Duox2, Dusp5, Eda2r, Edn3, Eeig2, Efnb2, Ehbp1l1, Emp1,
Emp2, Endod1, Entpd5, Ephx1, Epn3, Ercc5, Ermp1, Esd, F3, Fat1, Fetub, G6pdx, Gcg, Gclc, Gclm, Gcnt2, Gdf15, Gjb1, Gjb2, Gprc5a, Gpt2, Gpx2, Gsdmd, Gsn, Gss,
Gsta1, Gsta3, Gstm1, Gstm3, Gstm4, Gstm6, Gstp1, Gstp2, Gtf3c1, Gtse1, Hs3st1, Htatip2, Il1rn, Ildr1, Inf2, Inka2, Itga3, Itgb4, Jag1, Kifc1, Krt23, L1cam, Lamc2, Ldhd, Lgals3,
Lgalsl, Lif, Lmna, Lpin2, Lrrk1, Ly6a, Ly6d, Lynx1, Macf1, Mast4, Mboat1, Mdfi, Mdm2, Mdm4, Med12, Mgst2, Micall2, Mmp28, Ms4a8a, Mtm1, Mtr, Myzap, Nbeal2, Nfic, Niban2,
Nid1, Notch3, Nqo1, Paqr5, Paqr8, Pdhb, Pear1, Perp, Pgap1, Phgr1, Phlda3, Pir, Pkp1, Plce1, Plec, Plekhh1, Plk2, Plk3, Plxna1, Pmm1, Ppl, Psca, Psph, Psrc1, Ptp4a3,
Rab31, Ralgapb, Rarg, Rbms1, Rdh10, Rhof, Rin1, Cck, Ripk3, Rnf169, Rnf213, Rrm2, S100a11, S100a14, S100a6, Samd4, Samd5, Sat1, Sema3c, Septin5, Septin8, Serpinb5, Sfn, Sh3bgrl2, Slc16a5,
Slc25a48, Slc26a6, Slc35d1, Slc35e4, Slc39a10, Slc39a4, Slc3a2, Slc45a3, Slc4a11, Slc6a19, Slc6a9, Slc7a11, Slc9a4, Smim3, Sowaha, Sqor, Sqstm1, Srxn1, Stom, Sulf2, Sult2b1, Syt8, Me1, Tcim, Polk,
Tjp1, Tmc7, Tmem245, Tmem37, Tmem63a, Tmt1a, Tnfrsf10b, Tnfrsf21, Tnfrsf23, Tob1, Trim29, Ttc39b, Ubash3b, Ubr4, Ugdh, Ugt1a7c, Unc13d, Utp20, Vnn1, Wars1, Zdhhc18, Zdhhc21, Zfp385a, Zmat3, Zyx

Down-regulated or lower (250):
1700025G04Rik Aacs Aamdc Abracl Acat1 Acot13 Acsl3 Adgrg7 Adh1 Adh6a Ago1 AI464131 Aldh1l1 Aldh9a1 Ano7 Anp32a Aopep Apex1 Apoa4 Ass1 Atp13a3 Atp6ap2 Atp8b1 Atxn7l3b Axin2
Bhlha15 Casp6 Cbx2 Ccl9 Cd24a Cd63 Cdca7 Cdk4 Cfb Cfi Ckb Clps Cnn3 Cnnm3 Coxfa4l3 Cpq Cps1 Csrp2 Cst3 Ctdsp1 Ctdsp2 Cuedc2 Cul7 Cux1 Cpn1
D3Ertd751e D630039A03Rik Dag1 Dcaf17 Defa43 Dhcr24 Dhcr7 Dipk2a Dll4 Dmpk Dpp3 Edem2 Elapor1 Ell3 Entrep1 Epb42 Ephb3 Ern2 Fads1 Fads2 Fam222a Fam32a Fbxo21 Fcgbp Fdps
Fgfbp1 Fgfr2 Fgfr3 Foxa3 Fuca1 Galnt12 Ganc Gas1 Gas6 Gcat Gga2 Ggh Ghr Gm12888 Gpc2 Grb7 Grcc10 Grn H2az2 Hexb Hint2 Hmga2 Hnrnpd Homer2 Hsd17b13
Hsp90b1 Ifitm2 Insig1 Iqsec1 Bri3 Kank1 Kif12 Kifap3 Kit Klk1 Lamp2 Lbh Ldb1 Lfng Lhpp Lmf1 Lpcat3 Lss Lypd8 Lzts3 Maged1 Magt1 Man2b1 Marcksl1 Mcrip1
Med22 Mex3d Mgarp Mreg mt-Atp6 mt-Cytb Mt1 Mt2 Mtch1 Muc2 Mvd Mycl Naga Naip6 Ndufv3 Npc2 Npl Nr1d2 Nrp1 Oat Os9 P4hb Pafah1b3 Papln Pccb
Pcsk9 Pcyt2 Pdia5 Pdia6 Pdk1 Pgrmc2 Pik3ap1 Pik3r1 Pipox Pkdcc Pkig Plcg1 Plekhd1 Polr3k Ppib Ppp1r26 Prdx4 Prkg2 Prom1 Rab3d Rasa4 Rbbp7 Rgmb Rhoq Rnase4
Rnf130 Rnf145 Rnf149 RP23-281F13.1 Rpn1 Runx1 Scd1 Scd2 Sec61b Selenbp2 Serf2 Shisa2 Slc12a8 Slc25a15 Slc25a23 Slc30a1 Slc30a2 Slc44a1 Smo Smpdl3a Snn Acat2 Sort1 Sox4 Spcs2
Spdef Spink4 Sqle Srebf1 Stk38l Sult1c2 Sycn Tbc1d4 Tceal9 Tcn2 Tead2 Tef Tff3 Tfrc Tgfbr1 Tgif2 Tmed3 Tmem176b Tmem256 Tmtc4 Tnfsf13 Tns3 Tpsg1 Trappc6a Trp53i11
Tshz1 Tspan3 Ttr Ttyh3 Tubb2b Twf1 Txndc5 Ugt1a1 Uhrf1 Ung Upk3b Uqcrh Vdr Wdr6 Xylb Zbtb39 Zfp1003 Zfp12 Zfp358 Zfp422 Zfp503 Zfp579 Zfp703 Zfp704 Zfta

Study: GSE140267
